Organism: Homo sapiens
Source: Harmonizome dataset Tahoe Therapeutics Tahoe 100M Perturbation Atlas
Set type: drug perturbation
Association: gene-drug perturbation associations by differential expression of gene following drug perturbation
Measurement: gene expression by RNA-seq

Increased expression (100):
CEACAM5 FTH1 GARS1 GOLGA4 HYOU1 GFPT1 TES EIF1 HSPA5 CLTC TMSB4X AREG HSP90B1 DSPP RAB6A RPL35A YWHAZ FAM13A AKAP9 TNFRSF10B SPTBN1 KMT2E TMED2 AVL9 S100A6
H1-0 ANLN KRT19 RPLP0 NUP58 AGR2 BHLHE40 KRT18 SEL1L ERRFI1 POTEF ENO1 SRP54 TAX1BP1 PTPN12 SLC7A11 SEC63 PABPC1 PPP2R2A ZNF292 RPN1 CALCOCO2 ERO1A SLK SERP1
LRRFIP1 ITGB1 CANX ATF4 CD164 CNBP MUC17 MORF4L2 MBNL2 SF3B1 PPP1R15A DNAJC3 HSPD1 ESRP1 CLINT1 PGM3 TPT1 TCEA1 KDM3A MAP1LC3B RPL4 UBE4A WDR45B SEC31A PICALM
ITCH DSG2 PKM C1GALT1 RPL34 STARD4 SNX9 ESYT2 RSL1D1 COPA SRRM2 MAL2 P4HA1 BIRC6 PGK1 CTSE GOLPH3L HM13 KMT2C LDHA RPS6 RPS2 MEF2A TMEM41B RB1CC1

Decreased expression (100):
GMDS, CTNNB1, UBC, FGFR2, EMP1, CEMIP, AHNAK, TMSB10, EHBP1, LMO7, PTMA, APLP2, INTS6, AGAP1, RPS27A, RNF213, PTPRK, PDIA4, COBL, IMMP2L, HSP90AA1, FLNB, ATF7IP2, EXOC4, POLA1,
ARL6IP1, SLC38A2, IGF1R, DOCK5, TM4SF1, ZSWIM6, AHR, CDK6, ACTN4, XKR6, TOP2A, YAP1, PCBP2, HLA-E, KRT8, CMIP, TBL1XR1, OGDH, LMNA, TMC5, ASPH, RALY, FRMD5, UBASH3B, ARID1B,
SPDYA, EIF4G3, RRM2, RAD51B, EFNA5, SKAP1, UBE3C, FUS, SYNE2, RNF43, FOXO3, RUNX1, POF1B, ABCC3, ASAP2, PTPRN2, SFPQ, NSD2, BPTF, ETV6, PTPRG, PMEPA1, LOC102724023, EEPD1, PRKCE,
SPIDR, PCSK5, AOPEP, PPP1R10, MYO1E, USP34, MTHFD1L, EXPH5, KDM4C, PDLIM5, JUN, RCOR1, CRIM1, TBC1D22A, MYO1D, RASEF, PLSCR1, ZBTB44, NEDD4L, DNAJC5, CFAP161, RIGI, EFNB2, WWOX, NABP1

Set: Mozavaptan_KATO III
Mozavaptan perturbation in KATO III cell line (Tahoe Therapeutics)
